Organism: Homo sapiens
Source: Enrichr library LINCS L1000 Chem Pert
Set type: genes differentially expressed after treatment with a drug or compound
Resource: https://clue.io/

Up-regulated or higher (93):
CXCL9, BAG2, ITM2A, PTX3, PAM, XIST, ATF3, PIK3R1, CCN1, MAOA, TSPAN1, ADA, IFRD2, DLX2, COL1A2, COL4A5, TLE2, BNIP3L, PAK1, SAT1, ANPEP, RBP1, FAM13A, SOD2, HP,
CD3D, XAF1, RGS2, EXPH5, MXI1, TF, CYP1A1, MARCHF6, STC1, JUN, FRY, RBP4, TFF1, ADD3, BID, LAMP3, IFITM1, ST18, IL2RG, NME4, SMC1A, DUSP1, PTER, CAV2, HACD1,
CCN2, CEP70, CCL20, CCL5, SERPINF1, DMD, DSP, NR1D2, FHL1, MXRA5, IGFBP2, GNAI1, SLC26A2, NR3C1, APPBP2, EGR1, TFPI2, UBXN4, ANKRD36B, PTGS1, SRPRA, LOX, MXRA7, TTC3, ATP2C1,
ZNF91, STK26, TYROBP, HGF, ALDH5A1, CAV1, ANXA1, TXNIP, NR4A2, KDELR3, COL6A1, CEP350, PLLP, ERBB4, PCM1, MEF2C, BTG2, CXCL8

Down-regulated or lower (92):
- SPINK1 (serine peptidase inhibitor Kazal type 1)
- PHF20 (PHD finger protein 20)
- ICMT (isoprenylcysteine carboxyl methyltransferase)
- NET1 (neuroepithelial cell transforming 1)
- OPN3 (opsin 3)
- KRT7 (keratin 7)
- RNPS1 (RNA binding protein with serine rich domain 1)
- AHNAK (AHNAK nucleoprotein)
- AQP3 (aquaporin 3 (Gill blood group))
- RAB22A (RAB22A, member RAS oncogene family)
- RPL22 (ribosomal protein L22)
- CYP1B1 (cytochrome P450 family 1 subfamily B member 1)
- CXCL12 (C-X-C motif chemokine ligand 12)
- ATP1B1 (ATPase Na+/K+ transporting subunit beta 1)
- DHCR24 (24-dehydrocholesterol reductase)
- TM9SF3 (transmembrane 9 superfamily member 3)
- CSE1L (chromosome segregation 1 like)
- RFC2 (replication factor C subunit 2)
- DNAJA3 (DnaJ heat shock protein family (Hsp40) member A3)
- EXT1 (exostosin glycosyltransferase 1)
- SRSF6 (serine and arginine rich splicing factor 6)
- FGB (fibrinogen beta chain)
- MALT1 (MALT1 paracaspase)
- UBE3C (ubiquitin protein ligase E3C)
- LMNA (lamin A/C)
- NUP62 (nucleoporin 62)
- CD24 (CD24 molecule)
- GPX2 (glutathione peroxidase 2)
- CTSH (cathepsin H)
- PSMD3 (proteasome 26S subunit, non-ATPase 3)
- CSTF1 (cleavage stimulation factor subunit 1)
- PTPRN2 (protein tyrosine phosphatase receptor type N2)
- NOP56 (NOP56 ribonucleoprotein)
- TOP2A (DNA topoisomerase II alpha)
- RBM47 (RNA binding motif protein 47)
- PNP (purine nucleoside phosphorylase)
- RAE1 (ribonucleic acid export 1)
- CKS1B (CDC28 protein kinase regulatory subunit 1B)
- CDC20 (cell division cycle 20)
- CDC25A (cell division cycle 25A)
- MSL1 (MSL complex subunit 1)
- CDC25B (cell division cycle 25B)
- STIP1 (stress induced phosphoprotein 1)
- MTHFD2 (methylenetetrahydrofolate dehydrogenase (NADP+ dependent) 2, methenyltetrahydrofolate cyclohydrolase)
- HSPA8 (heat shock protein family A (Hsp70) member 8)
- KRT23 (keratin 23)
- TXLNA (taxilin alpha)
- TACSTD2 (tumor associated calcium signal transducer 2)
- CANT1 (calcium activated nucleotidase 1)
- HSPA1A (heat shock protein family A (Hsp70) member 1A)
- DNAJB1 (DnaJ heat shock protein family (Hsp40) member B1)
- JCHAIN (joining chain of multimeric IgA and IgM)
- HSP90AA1 (heat shock protein 90 alpha family class A member 1)
- CRIP1 (cysteine rich protein 1)
- CEACAM5 (CEA cell adhesion molecule 5)
- GCH1 (GTP cyclohydrolase 1)
- ZNF217 (zinc finger protein 217)
- PCNA (proliferating cell nuclear antigen)
- ADO (2-aminoethanethiol dioxygenase)
- GDI2 (GDP dissociation inhibitor 2)
- CXCL14 (C-X-C motif chemokine ligand 14)
- TIMM9 (translocase of inner mitochondrial membrane 9)
- ZWINT (ZW10 interacting kinetochore protein)
- CASC3 (CASC3 exon junction complex subunit)
- MMP7 (matrix metallopeptidase 7)
- EIF1AY (eukaryotic translation initiation factor 1A Y-linked)
- KPNA2 (karyopherin subunit alpha 2)
- MED24 (mediator complex subunit 24)
- LGALS4 (galectin 4)
- MELK (maternal embryonic leucine zipper kinase)
- CDK1 (cyclin dependent kinase 1)
- ALCAM (activated leukocyte cell adhesion molecule)
- PSMA7 (proteasome 20S subunit alpha 7)
- FGFR2 (fibroblast growth factor receptor 2)
- CALM1 (calmodulin 1)
- H2AZ1 (H2A.Z variant histone 1)
- CD44 (CD44 molecule (IN blood group))
- INHBB (inhibin subunit beta B)
- LRIG1 (leucine rich repeats and immunoglobulin like domains 1)
- CCND1 (cyclin D1)
- UBE2C (ubiquitin conjugating enzyme E2 C)
- MSMB (microseminoprotein beta)
- EEF1D (eukaryotic translation elongation factor 1 delta)
- NPY1R (neuropeptide Y receptor Y1)
- CCT3 (chaperonin containing TCP1 subunit 3)
- HSPH1 (heat shock protein family H (Hsp110) member 1)
- XBP1 (X-box binding protein 1)
- SCAND1 (SCAN domain containing 1)
- CA2 (carbonic anhydrase 2)
- RRM2 (ribonucleotide reductase regulatory subunit M2)
- B4GALT5 (beta-1,4-galactosyltransferase 5)
- EIF6 (eukaryotic translation initiation factor 6)

Gene set: LJP006 SKBR3 24H-alvocidib-0.37
